# CPC014 HA1E 6H-r2146-10.0

Organism: Homo sapiens
Source: Enrichr library LINCS L1000 Chem Pert
Set type: genes differentially expressed after treatment with a drug or compound
Resource: https://clue.io/

Up-regulated or higher (124):
- ADH5 (alcohol dehydrogenase 5 (class III), chi polypeptide)
- GFRA2 (GDNF family receptor alpha 2)
- TAF4 (TATA-box binding protein associated factor 4)
- PLXNB1 (plexin B1)
- DICER1 (dicer 1, ribonuclease III)
- CEP76 (centrosomal protein 76)
- SLC22A5 (solute carrier family 22 member 5)
- ARHGEF3 (Rho guanine nucleotide exchange factor 3)
- C5 (complement C5)
- SLC22A1 (solute carrier family 22 member 1)
- CDHR1 (cadherin related family member 1)
- PLP1 (proteolipid protein 1)
- MELK (maternal embryonic leucine zipper kinase)
- ERC2 (ELKS/RAB6-interacting/CAST family member 2)
- CORO1A (coronin 1A)
- DDX28 (DEAD-box helicase 28)
- CD93 (CD93 molecule)
- EPN2 (epsin 2)
- CFH (complement factor H)
- NAXD (NAD(P)HX dehydratase)
- SLC30A10 (solute carrier family 30 member 10)
- KLHL26 (kelch like family member 26)
- SPPL2B (signal peptide peptidase like 2B)
- IL16 (interleukin 16)
- CPA4 (carboxypeptidase A4)
- TRIM13 (tripartite motif containing 13)
- CD40 (CD40 molecule)
- PSORS1C2 (psoriasis susceptibility 1 candidate 2)
- CCL25 (C-C motif chemokine ligand 25)
- RNASEH2A (ribonuclease H2 subunit A)
- LSM14A (LSM14A mRNA processing body assembly factor)
- PLS3 (plastin 3)
- SERPINB3 (serpin family B member 3)
- PHGDH (phosphoglycerate dehydrogenase)
- DSG2 (desmoglein 2)
- FTSJ3 (FtsJ RNA 2'-O-methyltransferase 3)
- SRC (SRC proto-oncogene, non-receptor tyrosine kinase)
- MPIG6B (megakaryocyte and platelet inhibitory receptor G6b)
- CTF1 (cardiotrophin 1)
- COQ8A (coenzyme Q8A)
- DPM2 (dolichyl-phosphate mannosyltransferase subunit 2, regulatory)
- HSPH1 (heat shock protein family H (Hsp110) member 1)
- NR0B1 (nuclear receptor subfamily 0 group B member 1)
- VWA7 (von Willebrand factor A domain containing 7)
- PPP2R5B (protein phosphatase 2 regulatory subunit B'beta)
- SSTR3 (somatostatin receptor 3)
- PODXL (podocalyxin like)
- NR0B2 (nuclear receptor subfamily 0 group B member 2)
- RIMS2 (regulating synaptic membrane exocytosis 2)
- CALM3 (calmodulin 3)
- ERLIN1 (ER lipid raft associated 1)
- TBC1D1 (TBC1 domain family member 1)
- SOD2 (superoxide dismutase 2)
- ADCYAP1 (adenylate cyclase activating polypeptide 1)
- AURKA (aurora kinase A)
- AMT (aminomethyltransferase)
- RFC2 (replication factor C subunit 2)
- ESR1 (estrogen receptor 1)
- ATP2C1 (ATPase secretory pathway Ca2+ transporting 1)
- CCR3 (C-C motif chemokine receptor 3)
- UBE2C (ubiquitin conjugating enzyme E2 C)
- POLR2J (RNA polymerase II subunit J)
- SPN (sialophorin)
- PLXNA1 (plexin A1)
- CDH3 (cadherin 3)
- SNCA (synuclein alpha)
- FSCN1 (fascin actin-bundling protein 1)
- CXCL10 (C-X-C motif chemokine ligand 10)
- TAPBPL (TAP binding protein like)
- SNAPC3 (small nuclear RNA activating complex polypeptide 3)
- SRPK3 (SRSF protein kinase 3)
- CLEC16A (C-type lectin domain containing 16A)
- NSMAF (neutral sphingomyelinase activation associated factor)
- AKAP8L (A-kinase anchoring protein 8 like)
- SLC38A7 (solute carrier family 38 member 7)
- ACP1 (acid phosphatase 1)
- PTK2B (protein tyrosine kinase 2 beta)
- WASHC3 (WASH complex subunit 3)
- ECD (ecdysoneless cell cycle regulator)
- MBNL1 (muscleblind like splicing regulator 1)
- MARS1 (methionyl-tRNA synthetase 1)
- POLR3F (RNA polymerase III subunit F)
- CXCL11 (C-X-C motif chemokine ligand 11)
- FBXL12 (F-box and leucine rich repeat protein 12)
- RBM15B (RNA binding motif protein 15B)
- ELAC2 (elaC ribonuclease Z 2)
- C2CD5 (C2 calcium dependent domain containing 5)
- TEX41 (testis expressed 41)
- COPZ2 (coat protein complex I subunit zeta 2)
- FRZB (frizzled related protein)
- CYP51A1 (cytochrome P450 family 51 subfamily A member 1)
- SRGN (serglycin)
- MNAT1 (MNAT1 component of CDK activating kinase)
- IGHM (immunoglobulin heavy constant mu)
- PLSCR2 (phospholipid scramblase 2)
- AMZ2 (archaelysin family metallopeptidase 2)
- ZNF586 (zinc finger protein 586)
- CASP8 (caspase 8)
- GDI2 (GDP dissociation inhibitor 2)
- FBXO9 (F-box protein 9)
- ASCL1 (achaete-scute family bHLH transcription factor 1)
- SPINK2 (serine peptidase inhibitor Kazal type 2)
- HGD (homogentisate 1,2-dioxygenase)
- VAMP2 (vesicle associated membrane protein 2)
- RPA2 (replication protein A2)
- SIKE1 (suppressor of IKBKE 1)
- GYS1 (glycogen synthase 1)
- RFPL2 (ret finger protein like 2)
- PRKAG2 (protein kinase AMP-activated non-catalytic subunit gamma 2)
- PLXDC1 (plexin domain containing 1)
- LOXL1 (lysyl oxidase like 1)
- SLC29A1 (solute carrier family 29 member 1 (Augustine blood group))
- AP2S1 (adaptor related protein complex 2 subunit sigma 1)
- POLD4 (DNA polymerase delta 4, accessory subunit)
- EPOR (erythropoietin receptor)
- NQO2 (N-ribosyldihydronicotinamide:quinone dehydrogenase 2)
- HSP90B1 (heat shock protein 90 beta family member 1)
- RFX1 (regulatory factor X1)
- ADAM10 (ADAM metallopeptidase domain 10)
- ASRGL1 (asparaginase and isoaspartyl peptidase 1)
- SQLE (squalene epoxidase)
- DLG3 (discs large MAGUK scaffold protein 3)
- CBLL1 (Cbl proto-oncogene like 1)
- SLC3A2 (solute carrier family 3 member 2)

Down-regulated or lower (61):
- ADAM28 (ADAM metallopeptidase domain 28)
- ADAMTS7 (ADAM metallopeptidase with thrombospondin type 1 motif 7)
- ADAP2 (ArfGAP with dual PH domains 2)
- ADSL (adenylosuccinate lyase)
- AICDA (activation induced cytidine deaminase)
- ALDH4A1 (aldehyde dehydrogenase 4 family member A1)
- ALOX5AP (arachidonate 5-lipoxygenase activating protein)
- AOX1 (aldehyde oxidase 1)
- AP1M2 (adaptor related protein complex 1 subunit mu 2)
- AP3S2 (adaptor related protein complex 3 subunit sigma 2)
- ARID5B (AT-rich interaction domain 5B)
- BABAM2 (BRISC and BRCA1 A complex member 2)
- BEND5 (BEN domain containing 5)
- BICD1 (BICD cargo adaptor 1)
- CAMK1G (calcium/calmodulin dependent protein kinase IG)
- CARMIL1 (capping protein regulator and myosin 1 linker 1)
- CCDC33 (coiled-coil domain containing 33)
- CCDC40 (coiled-coil domain 40 molecular ruler complex subunit)
- CCL5 (C-C motif chemokine ligand 5)
- CCNH (cyclin H)
- CD3E (CD3 epsilon subunit of T-cell receptor complex)
- CD7 (CD7 molecule)
- CHD7 (chromodomain helicase DNA binding protein 7)
- CHRNG (cholinergic receptor nicotinic gamma subunit)
- COPS3 (COP9 signalosome subunit 3)
- COPS7B (COP9 signalosome subunit 7B)
- COPS8 (COP9 signalosome subunit 8)
- CSPG4 (chondroitin sulfate proteoglycan 4)
- CTH (cystathionine gamma-lyase)
- CYP2A7 (cytochrome P450 family 2 subfamily A member 7)
- DAG1 (dystroglycan 1)
- DDR1 (discoidin domain receptor tyrosine kinase 1)
- DDX3X (DEAD-box helicase 3 X-linked)
- DYRK1B (dual specificity tyrosine phosphorylation regulated kinase 1B)
- F11R (F11 receptor)
- FAM53B (family with sequence similarity 53 member B)
- FDFT1 (farnesyl-diphosphate farnesyltransferase 1)
- FH (fumarate hydratase)
- FOXG1 (forkhead box G1)
- GGA1 (golgi associated, gamma adaptin ear containing, ARF binding protein 1)
- HKDC1 (hexokinase domain containing 1)
- ID4 (inhibitor of DNA binding 4)
- IQCH (IQ motif containing H)
- LDLRAD4 (low density lipoprotein receptor class A domain containing 4)
- LPGAT1 (lysophosphatidylglycerol acyltransferase 1)
- LYRM1 (LYR motif containing 1)
- MAPKAPK2 (MAPK activated protein kinase 2)
- MISP (mitotic spindle positioning)
- MRPL19 (mitochondrial ribosomal protein L19)
- MTFR1 (mitochondrial fission regulator 1)
- NR1H2 (nuclear receptor subfamily 1 group H member 2)
- PCM1 (pericentriolar material 1)
- PPIB (peptidylprolyl isomerase B)
- PPID (peptidylprolyl isomerase D)
- PTPN13 (protein tyrosine phosphatase non-receptor type 13)
- RAC2 (Rac family small GTPase 2)
- RECK (reversion inducing cysteine rich protein with kazal motifs)
- RNH1 (ribonuclease/angiogenin inhibitor 1)
- TP53BP1 (tumor protein p53 binding protein 1)
- TWF2 (twinfilin actin binding protein 2)
- ZNF768 (zinc finger protein 768)
